IFNA4
Homo sapiens, Harmonizome dataset LINCS L1000 CMAP CRISPR Knockout Consensus Signatures

interferon, alpha 4.  (NCBI Entrez Gene Database, 3441)

Link: https://ncbi.nlm.nih.gov/gene/3441
Set type: gene perturbation
Association: gene-gene associations by differential expression of gene A following perturbation of gene B
Measurement: gene expression by L1000 assay

Increased expression (249):
SSBP2, LCN2, ALOX5, TGFBI, PLBD1, S100A9, FGF13, S100A8, CYP4B1, CXCL8, TLR4, NIBAN1, S100P, DEFB1, CYP1B1, TMEM45A, C5AR1, ITGA4, CEACAM6, S100A12, CFB, RELN, TCN1, MX1, STC1,
NCF2, OLFM4, NEBL, PAK1, QPCT, IFI16, PDZK1IP1, CRISP3, IRAK3, CDKN1A, CCL20, IRS2, ANXA3, MSLN, PRUNE2, MNDA, AHNAK2, HSPA6, CSTA, CLIC5, NPTX2, AQP9, FCN1, ADGRE5, FLRT3,
HSPA1A, PCDH9, MVP, AZGP1, SLC12A2, NID1, LEF1, DDX21, CYBB, OPHN1, DMXL2, KLK10, FPR1, NRN1, KLK11, SELL, CFI, ECM1, MME, YBX3, DACH1, POU2AF1, KCTD12, C7, PMEPA1,
RRAGD, SLPI, RPS6KA2, MAGEA3, MAL, GABRE, BLNK, NELL2, HSPA8, CHI3L1, HLA-DQA1, MAGEA12, ATF3, DPYD, UCP2, GPRC5A, RPS4Y1, RARRES1, TM4SF1, KLK8, MT1X, RUBCNL, ROBO1, CFH, RIPOR2,
SVIL, SAMHD1, TSPAN1, G0S2, SNCA, MANSC1, CST3, DHRS9, MMP7, BHLHE41, FILIP1L, GPNMB, AOX1, BEX4, ADGRL2, PBX3, MAF, SYNGR3, TARBP1, COCH, TSPAN8, RAI2, RNASE6, DES, LYZ,
TFPI2, SERPINA1, KLK7, LYPD1, HOMER1, VNN2, ITGAM, BIK, RYBP, SELENBP1, SLC2A3, CD14, CDH3, GLOD4, CAMP, F5, CAST, WFDC2, IFI44, HBB, S100A7, NMU, CCL21, SCNN1A, CXCL12,
SPRR1B, MUC16, FYB1, CPVL, MAFB, ATP10B, CHST15, PRAME, ACSL1, CLC, CYP1A1, SLCO3A1, CRABP2, STOM, REG1A, CLEC7A, TYRP1, DCN, SP110, CDH6, MS4A3, PDGFC, ZC2HC1A, TPPP3, TRIM29,
ITIH5, TWIST1, MAGEA4, HK2, AKAP12, RTN1, ANXA11, KLK6, LRRFIP1, RND3, PI3, JMJD6, RGL1, CCR2, GIMAP4, SLC11A1, CYB5R1, TADA2A, LORICRIN, SELENOP, FKBP5, CPE, GARS1, LMCD1, TM9SF3,
TNFSF13, MZB1, F2RL1, P2RY13, GNAS, PCCA, TMX4, AKR1B10, FCGR2A, THEMIS2, C1R, PELI1, CLEC2B, ALB, FAR2, STIMATE, ATP1A2, PCLO, CLCA2, RNF167, TRAF5, MAGI2, AFF1, LIMK2, PLCB4,
ALDH3B1, KRT23, ZBED2, EML1, ACP3, MAP1LC3B, DSG1, COL6A1, PTPRN2, NPL, NRXN3, MYO5A, RAG1, KCNJ2, PROS1, TMPRSS4, ALDH3B2, FXYD3, ALCAM, ANXA1, ATIC, CDS1, CLDN10, DKK3

Decreased expression (250):
ZDHHC6 VCAM1 SIRT3 SFRP4 NPR3 COMP SPRED2 SRC TMEM14A COL11A1 SCRG1 EFHD1 CDC20 LPCAT1 TIMP3 ELN DNAJA3 HPGD CCL5 MARCKS NOTCH1 KRT19 DDAH1 SPARCL1 ANXA6
MSX1 BAD MELK PLAU ASCL1 SLC26A2 HPGDS TIMM22 VEGFA TTK MAT2A GALNT1 AQP1 GPX4 SNAP25 CDKN3 GSTA1 GALNT10 SLC39A14 POSTN DYNLT1 PENK SPINT2 SIGLEC15 ENPP1
NXT2 PBK DUSP5 JAM2 SYT17 CD8A DUSP2 SKP2 TSPAN12 APOBEC3B MEX3D MAP7 LRP8 POLG2 GPX7 GPR88 CEBPA SPINK2 PTTG1 DPY19L1 CIT NSMF NVL DLX5 IGFBP4
NKG7 PSMG2 DKK1 BCL7B CDKN2A GFAP ARHGEF10 UXT HLTF ACSL5 CCDC92 TMEM41B SERPINI1 ACAN LIMA1 HIP1 CCL4 WASF1 MAMLD1 BGN PTN AKR7A3 DDX39A KLRK1 AMIGO2
EZR RBBP8 PMM1 GPX1 SFTPA2 PSPH SCD MICAL2 RPA3 PTK2 SAR1B SLC39A6 ROPN1B FBXO11 GLO1 TFEC OPN3 KIF20A CHKB CTR9 NAT1 LRRC15 NME3 COL10A1 RBBP7
SNX11 TNFSF4 BET1 COMMD8 TEX30 TSPAN7 EIF2S3 ENPP2 APLP2 SLC17A3 CNN3 TSPAN13 HAVCR1 POLE2 TBL1X PPIC TVP23B BAALC PEX6 DBF4 HACD2 MAPT ESR1 PRR5 SLC25A15
CYP11A1 MYBL1 NAA40 LARS1 LRRC40 ANO1 EFR3A EXTL2 UAP1 GOLPH3L NEDD9 CBX1 RACGAP1 STMN1 EML3 TNFAIP6 BHMT ASF1A BMP4 HSPA13 GJA1 MAD2L1 TOP2A RAC3 SAC3D1
MMP1 SLC2A4RG NPM3 STAT4 JPT2 CLDN4 TMEM259 METRN EZH2 GBP1 TCF7L1 COPB1 EAF2 COIL ALDH4A1 UBE2S MYBPC1 CDC23 CLDND1 ABHD17A GRAMD2B ISYNA1 MRPL16 USP32P2 SUV39H1
PAXIP1 TKTL1 CREB3L2 SLC1A3 MACROD1 METTL3 RSAD1 LMNB2 AKR7A2 BCHE KCNN2 RPS5 RFC4 NCAN SLC6A16 PRRC2A CA12 LGR4 ITGB3BP MFGE8 NINJ2 CTH P4HB GSTT2 HMGB2
MMP11 GNA11 PNPLA6 GET1 ASPH DAP PRPSAP2 PRC1 PLPPR1 RBM34 KCNQ2 IL17RB ATP13A3 MPHOSPH9 GCAT PMPCA PLPP3 GLA JAG2 MRGBP NNT PODXL CTNNAL1 PURA ABCC5
